Organism: Homo sapiens
Source: Harmonizome dataset CMAP Signatures of Differentially Expressed Genes for Small Molecules
Set type: small molecule perturbation
Association: gene-small molecule associations by differential expression of gene following small molecule perturbation
Measurement: gene expression by microarray

Increased expression (99):
PMFBP1, ADGRG2, CNTNAP2, NANOG, MYH2, SWAP70, IZUMO4, BCAN, LOC100286895, GTPBP1, MAU2, FST, TFAP2A, ASCL1, DGKG, CCR5, PRKCA, CEACAM5, PPP2R5B, INE1, ATP11A, AKAP8L, TNPO2, CACNB1, ASIC2,
SSX3, NTRK1, CTSZ, TRIM10, SLC39A9, TSBP1, ITGB3, MALL, PRKACA, DAPK1, EIF4G2, BAIAP3, NCF4, FCRL2, HERC3, FZD5, XPNPEP1, ERO1B, RARA, BCL2L10, UGT2B28, LILRB3, SFRP4, IL1B, MYH6,
PKD1, GAP43, IL36G, FGF2, CRYAA, LAPTM5, ICAM5, HUWE1, GALNT3, TNFSF11, ATF7IP, XYLB, DEFB126, OGG1, RHBDL1, IQCK, EMP3, GRK5, NF1, POU1F1, CCDC71, PSCA, SCUBE3, ZNF236, ADAM23,
TRMT1, CDC14B, VWA5A, HDLBP, MVB12B, HSF2BP, SIRPA, GZMK, TNFRSF11B, SYCE1L, NNAT, POU3F2, TRGV5, PCDHB6, FAM171A1, MTMR8, PNPLA3, CD163, AFDN, MXRA5, CELF2, CETN1, C1QTNF1, THTPA

Decreased expression (97):
- ADPRM (ADP-ribose/CDP-alcohol diphosphatase, manganese dependent)
- AFF4 (ALF transcription elongation factor 4)
- AKAP12 (A-kinase anchoring protein 12)
- ALOX12P2 (arachidonate 12-lipoxygenase pseudogene 2)
- ANP32A-IT1 (ANP32A intronic transcript 1)
- AP1S1 (adaptor related protein complex 1 subunit sigma 1)
- APOLD1 (apolipoprotein L domain containing 1)
- ARHGEF17 (Rho guanine nucleotide exchange factor 17)
- BAX (BCL2 associated X, apoptosis regulator)
- BBC3 (BCL2 binding component 3)
- CALML5 (calmodulin like 5)
- CD82 (CD82 molecule)
- CDHR2 (cadherin related family member 2)
- CFAP45 (cilia and flagella associated protein 45)
- CLCF1 (cardiotrophin like cytokine factor 1)
- CNNM1 (cyclin and CBS domain divalent metal cation transport mediator 1)
- CORO7 (coronin 7)
- CRIP1 (cysteine rich protein 1)
- CYP4F11 (cytochrome P450 family 4 subfamily F member 11)
- DBF4B (DBF4B-CDC7 kinase regulatory subunit)
- DEF6 (DEF6 guanine nucleotide exchange factor)
- DNAJA4 (DnaJ heat shock protein family (Hsp40) member A4)
- DPY19L1P1 (DPY19L1 pseudogene 1)
- DYSF (dysferlin)
- EMSY (EMSY transcriptional repressor, BRCA2 interacting)
- ERN2 (endoplasmic reticulum to nucleus signaling 2)
- FRK (fyn related Src family tyrosine kinase)
- GADD45G (growth arrest and DNA damage inducible gamma)
- GNG4 (G protein subunit gamma 4)
- GUSBP3 (GUSB pseudogene 3)
- H1-3 (H1.3 linker histone, cluster member)
- H2AC14 (H2A clustered histone 14)
- HDAC7 (histone deacetylase 7)
- HIRA (histone cell cycle regulator)
- HOXC8 (homeobox C8)
- HTR1E (5-hydroxytryptamine receptor 1E)
- IFI27 (interferon alpha inducible protein 27)
- IFI35 (interferon induced protein 35)
- IFI6 (interferon alpha inducible protein 6)
- IFIT1 (interferon induced protein with tetratricopeptide repeats 1)
- IFT54 (intraflagellar transport 54)
- IQSEC2 (IQ motif and Sec7 domain ArfGEF 2)
- IRF9 (interferon regulatory factor 9)
- KCNN1 (potassium calcium-activated channel subfamily N member 1)
- KCNS1 (potassium voltage-gated channel modifier subfamily S member 1)
- KIT (KIT proto-oncogene, receptor tyrosine kinase)
- KPNA5 (karyopherin subunit alpha 5)
- KRT15 (keratin 15)
- LARP6 (La ribonucleoprotein 6, translational regulator)
- LOC157562
- LOC257152
- LRP2 (LDL receptor related protein 2)
- LZTS3 (leucine zipper tumor suppressor family member 3)
- MAP3K1 (mitogen-activated protein kinase kinase kinase 1)
- MTA2 (metastasis associated 1 family member 2)
- MX2 (MX dynamin like GTPase 2)
- NEUROD1 (neuronal differentiation 1)
- NT5E (5'-nucleotidase ecto)
- OAS3 (2'-5'-oligoadenylate synthetase 3)
- PARP12 (poly(ADP-ribose) polymerase family member 12)
- PCDHB3 (protocadherin beta 3)
- PDE12 (phosphodiesterase 12)
- PLA2G4C (phospholipase A2 group IVC)
- PODNL1 (podocan like 1)
- PORCN (porcupine O-acyltransferase)
- PRRG4 (proline rich and Gla domain 4)
- PTDSS2 (phosphatidylserine synthase 2)
- PTPRE (protein tyrosine phosphatase receptor type E)
- RAB3A (RAB3A, member RAS oncogene family)
- RGS2 (regulator of G protein signaling 2)
- RNASEL (ribonuclease L)
- ROBO3 (roundabout guidance receptor 3)
- RORC (RAR related orphan receptor C)
- RPL10L (ribosomal protein L10 like)
- SEMA4A (semaphorin 4A)
- SERPINF1 (serpin family F member 1)
- SH3TC1 (SH3 domain and tetratricopeptide repeats 1)
- SPOCK2 (SPARC (osteonectin), cwcv and kazal like domains proteoglycan 2)
- SPRR2B (small proline rich protein 2B)
- SYNC (syncoilin, intermediate filament protein)
- SYT17 (synaptotagmin 17)
- TARP (TCR gamma alternate reading frame protein)
- TNFSF9 (TNF superfamily member 9)
- TNKS2 (tankyrase 2)
- TPCN1 (two pore segment channel 1)
- TRAPPC14 (trafficking protein particle complex subunit 14)
- TRPV6 (transient receptor potential cation channel subfamily V member 6)
- UBTD1 (ubiquitin domain containing 1)
- UBXN6 (UBX domain protein 6)
- UPP1 (uridine phosphorylase 1)
- VASH2 (vasohibin 2)
- ZBTB22 (zinc finger and BTB domain containing 22)
- ZIC3 (Zic family zinc finger 3)
- ZNF134 (zinc finger protein 134)
- ZNF136 (zinc finger protein 136)
- ZNF205 (zinc finger protein 205)
- ZNF442 (zinc finger protein 442)

Gene list: etamsylate-4399
